# ESR1 (DataSet_03_071)

Organism: Homo sapiens
Source: KnockTF
Method: differential expression after knockdown or knockout of a transcription factor or cofactor; direction is not given

Most changed genes, in the source's order (500):
SPINK6, CPA4, SERPINB5, TSPAN8, SNORA79, CRISPLD2, DDAH1, CRIPT, TXNDC12, NSMAF, AKR1C2, THBS1, JPT1, TTL, OLR1, SLC35A5, CTSL, AKR1C3, NPTN, BTG3, ELAPOR1, LYPD3, H2BC5, DRAM1, PDCL,
SLC35G1, HSF2BP, NPTX1, CA9, SLC2A3, MRPS28, NIPA1, CASP1, CAV2, ECM2, GGH, ALG6, SENP2, ETFRF1, ACKR3, INO80C, RYR2, HSPB8, GPX1, ATP6V0E2, KRT7, LCN2, KRT17, SOWAHC, ZMYND11,
CYBRD1, TMEM123, IGSF3, GLS, TP53I3, IL6, ANGEL2, GPNMB, TM9SF4, SUMF1, SGK1, KANK4, ANXA8, SNORA12, SLC35B3, OLFML1, SKP1, GNB1, CCND2, LCLAT1, SDSL, CHORDC1, EIF2S1, STXBP6, GPAT3,
IGFBP7, TNFRSF10B, H4C8, VKORC1L1, HSBP1, CDKN1A, MTFR1, NAP1L1, NR2C2AP, AGGF1, DPAGT1, OPTN, ERO1A, IGF2R, WDR25, SAT1, MRPL50, MAPRE1, GCLM, TMEM33, RHEB, UFC1, GPRC5A, CSGALNACT1, SLC12A8,
SERPINI1, LAMB3, IL20RB, SPRED1, MTMR2, RGS20, TNFRSF21, OAS1, IFNAR1, RSPO3, CHURC1, CSF1R, ATP6AP2, PIP4K2C, CITED2, NCSTN, TERC, TMEM187, TPD52L2, NCOA7, ABCC3, CD2BP2, TLCD3A, NINJ2, B4GALT4,
ARPC1A, MR1, STYXL1, PMM2, LOC723972, RNF103, ASCC2, ATG7, CDCA4, NPFFR2, PALS1, SLCO2A1, FAM133B, PLAC1, UGT1A7, CD163L1, LMBR1, ATG10, B4GALNT1, RBKS, WARS1, AKR1B10, MTMR9, EFR3A, IDH1,
ALG13, ZGPAT, CHMP4A, SLC1A3, GEMIN6, CAV1, AKR1C4, TMEM175, EIF6, IDI1, BECN1, NKIRAS1, AGA, CCDC43, SCARB2, RRAGA, FCMR, TOR1A, PSG4, FLAD1, NT5DC1, TUSC2, SCARNA13, QSOX2, GSN,
CLPTM1L, GMFB, ITGB1, TAF15, GKN1, PLOD2, SDC4, SLC16A6, PIM2, MYO1G, DESI1, ILF2, UHMK1, IRAK1BP1, HDAC1, TAX1BP3, COL7A1, RPIA, LPP, ODZ3, SNF8, FSTL1, KLHL42, DDA1, EDN1,
IL7R, MED19, MRPL24, POLE4, CRK, CCDC24, ACOT4, CIPC, APP, PLEK2, B3GNT1, ARL2BP, ACP2, TSPAN10, TKFC, ZNF234, EEF1AKMT1, ACTA2, THADA, COPS7A, LYRM1, TXNDC5, PXDN, NME3, SPHK2,
HOXA5, SUSD1, TMEM9B, IMPA1, SLC25A4, UBE2D4, KRT34, RAI14, WFDC21P, LOC100132774, CD83, CHMP2A, TXNIP, TOMM5, SERPINE2, SLC48A1, COXFA4L2, SSH2, MCOLN2, POLA2, TUBB3, SLC11A2, VAMP8, SLC7A11, DNAJC12,
PAWR, B9D1, CHUK, SERINC1, SLC8B1, ACYP2, KRT10-AS1, DGCR6, APIP, FOLR1, DGCR6L, PARP4, MAPK6, NR1H2, UBAP2L, HDDC2, CYP11A1, GPATCH2, ATP6V1G1, TMEM218, APH1B, ALDH3A1, IFIT2, HPS5, DERA,
SCO2, HSPA1B, ST7, HINT2, SNTB2, COL5A2, AMDHD2, SLC27A2, RANGAP1, HSD17B8, LYPD6, ARHGDIB, NMRAL1, PAK1IP1, CLMP, RTCA, SMUG1, TOMM34, KCTD20, MED29, ZFHX3, NKD2, SLC2A4RG, LOC92249, JDP2,
SLC35F5, PDGFRB, ABCC2, CENPK, SH3RF2, AARSD1, PPEF1, EMP1, TRAPPC1, SLC2A5, FBN2, OSTM1, C4BPB, GATAD2A, ANXA3, ATP6V0E1, GCNT3, KLC1, PHF11, TSPAN31, RAB8B, ALCAM, PTBP3, FNDC3A, SNRNP25,
ZDHHC6, SOX13, KLHL3, STAT4, GABPB1, HCCS, CDC6, XPC, BUD31, TXNRD2, PSG5, MICB, TBC1D7, RCOR3, CCDC77, CRIP1, SH3GL2, NUPR1, NEIL2, SLC39A11, MED20, IFI27L1, NDUFB6, RAD50, LSM3,
DDIT3, CIRBP, ELOVL3, GAL, HCFC1R1, SLC35A3, UBE2G1, H2BC11, ARNT2, PIGY, SLC10A3, MCRS1, SCAND1, TMEM14A, NET1, RPL29, CCDC90B, NUDC, LOC388564, ZDHHC4, PSMB7, KLHDC4, POGK, CNN2, DDRGK1,
URM1, TRMT112, VASN, TBC1D13, GPD1L, CKS1B, CALD1, TMEM42, SPANXB1, DDX27, TBK1, TMED5, ZNHIT6, GAD1, SLC35B1, DPH3, AHI1, ADAT3, DNMT3L, TMEM87A, TMEM138, SNRPC, EFHC2, SEC23B, LSM2,
FTH1, TCP11L1, BEND6, PLEKHG4, SPATA17, TM4SF1, VCL, PTPMT1, ACCS, TOMM20, RBM47, ZCCHC9, ITPR1, COMMD4, RCE1, TRIML2, PSG1, NUP35, CDKN1C, SEPHS1, MAP2, MSRB2, ALKBH2, SLC30A7, MST1R,
MYL6, DNLZ, BTN3A2, TLCD1, DENND1A, ZNF480, SIL1, LPCAT1, MED28, CSNK2A3, EMC6, SLC44A2, NAGK, TIMCC, ZNF45, MRPL40, PSMC3, AUP1, KIAA1671, AKR7A2, EXD2, TRIM29, CA12, LEPROTL1, SDC1,
FOXJ2, PSMB10, CYB5R1, GTF2H5, VMA22, H1-2, CLDND1, SOAT1, SSR1, GTF2H4, BCAT1, PCSK7, IVNS1ABP, MLLT11, LRFN4, NGDN, FBXL20, CLIP4, IMP4, PPP1R7, S100A3, FNBP1L, AIMP2, GDA, C2CD5,
TM4SF19, CHD8, FEM1A, EML4, TBC1D16, PANX1, DISP1, KRT86, BICD2, CMTM4, PAK2, EMC4, ERMP1, PACC1, DDX21, LIPH, HS6ST2, TRAPPC2L, FNDC3B, LIFR, GEMIN2, PPP3R1, IKBKG, C1S, PLEKHM2
